# morphine 5288826 mouse GSE7762 sample 3488

Organism: Mus musculus
Source: Enrichr library Drug Perturbations from GEO
Set type: genes differentially expressed after treatment with a drug or compound
Resource: http://www.ncbi.nlm.nih.gov/geo/

Up-regulated or higher (337):
C030009O12Rik, Edf1, Bag1, Rapgef2, Gpt2, Ndrg3, Rnf150, Hspa1b, Ptprn, Hnrnpa3, Stk32c, Gda, Tro, Ftx, Ndufs1, Ube2e1, Cacybp, Hsph1, Trank1, Slc4a10, Lamp5, Sgk1, Slc30a9, Pdcd4, Gad1,
Usp33, Znfx1, Ttr, Meis2, Gga3, Wfs1, Ndufs2, Actr3b, Phactr3, Mtmr6, BC094435, Fam168b, Dusp14, Ranbp9, Pank4, Lamp1, Rbbp7, Hnrnpdl, Pcmtd2, Kcna5, 5330406M23Rik, Fkbp5, Nme1, Ahsa2, Slc2a1,
Ndrg2, C78339, Dock9, Tmsb4x, Ubp1, Hspa1a, Necap1, Rplp2, Arxes2, Noct, Chchd2, Rnd2, Ndufb9, Mrps6, Sphkap, Gpx1, Gm4596, Dvl1, Itpr1, Inf2, Scg5, Mat2b, Hpcal4, Gm14419, Pptc7,
Dapk1, Arhgap21, Clk1, Ppp1cc, Gm6402, C230098O21Rik, Plin4, Vgf, Tsc22d3, Lrrc58, Ociad2, Maged1, Npy, Foxg1, Kcnn2, Zfp740, Negr1, Pygo2, Sv2b, Cox7a2, Scn4b, Cryab, Tmx1, Hspd1, Cracdl,
A330023F24Rik, Chmp2a, Camk2b, Arglu1, Gstm5, Stab2, Fkbp3, Cttnbp2, Ptgds, C78859, Mark3, Serpini1, Bhlhb9, Fam107a, Dio2, Akr1a1, Dnajb1, Tsc22d1, P4hb, Atp5f1b, Gm8225, Sat1, Slc25a33, Gpr83, Smim48,
Wipf3, Snx1, Dync1i2, Galnt16, Celsr3, Glud1, Tppp, Unc80, Higd1a, Ghitm, Gpx4, Vdac2, Ogt, Syne1, Amph, Erh, Celf5, Slc25a14, Crym, Phyhd1, Slc38a2, Spp1, 130004C03, Synpr, Cry1,
Pkm, Rasd2, Gaa, Spmap1, Erc2, LOC630855, Sparcl1, Kdm3a, Mt2, Atp6ap2, Ivns1abp, Grina, Tmem131, Atp6ap1, Thy1, LOC100504949, Ice1, Lmo3, Pkia, Dnaja1, Hint1, Atp1b3, Rnf149, Hnrnpa2b1, Arel1,
Pea15a, Degs1, Vxn, Slc25a4, Htra1, Arhgef3, Azin1, Mfsd2a, Atp1a2, Lmo7, Lamtor3, Sowaha, Ppp1r13b, Gdi1, Cadps, Rasgef1a, Ezr, Hnrnph1, Ppm1e, Gga2, 2310058N22Rik, Dnajb9, Gjb6, Tmem35a, Pgam1,
D430019H16Rik, Tagln3, Camkv, Rab15, Rin2, Rps27rt, Sesn1, Dhrs1, Atp6v1a, Got1, Fos, BC023829, Chgb, Tbce, 2310076G05Rik, Spns2, Ddx17, Elovl5, Abr, H2bc13, H2az1, Mrfap1, Polr2g, Ccnl2, Klhl2,
Hnrnph2, Dgkz, Abhd3, Sirt2, Camk1g, Lgalsl, Mir124a-1hg, Ampd3, Nefl, Oxct1, Tspoap1, Eci2, Cry2, Adgrb3, Pebp1, Mlc1, Trim32, Usp54, Arpc1a, Eno2, Map2, Ubald1, Suclg1, Sult1a1, Srrt,
Pxdn, Paics, Egr1, Selenop, Fads1, Per1, Mcf2l, Adam9, Zranb2, Fbxl5, Map1lc3b, Ndrg1, Akap8l, Ncdn, Clk4, Akap8, Map2k1, Zbtb11, GM3601, Rcan2, Mapk1ip1, Wdr3, Cpt1c, Gde1, Epc2,
Ldhb, Gm7334, Hnrnpll, Psat1, Tmem181b-ps, Col6a1, Upf3b, Tmbim6, Tent4b, Cldn11, Dek, Mt1, GM19558, Nme2, Scg2, Oaz1-ps, Gm19439, Lrp11, Nr4a1, Lrrc8a, Lamtor5, Serinc1, Pacsin2, Arhgap44, Ptbp2,
Fabp5, Lrrk2, Rex1bd, Necab2, Prpf8, LHFP, Sf3b1, H3f5, Zbtb16, H2bc22, Astn1, Ctss, Mgp, Vdac3, Ndufa6, Ttyh1, Uqcrfs1, Btbd10, Mat2a, Rpl18a, Pdzd2, Ccn2, Rab5a, Slc35e2, Ssr3,
Idh3g, Prickle2, Hspa4l, Rpl22l1, Erdr1x, H2bc4, Arc, Ddx1, Dusp6, Syt4, Ly6c1, Elmod1

Down-regulated or lower (263):
Slc25a40, Rtl8c, Hpca, Hlf, Scn2b, Sp7, Oxt, Pltp, Trim46, Rab1b, Cfl1, Gabarap, Klf11, Upk2, Eif4a2, Dynll2, Cadm4, Oas1b, Eef1a2, Cachd1, Gdf2, Rps24, Fbxw22, Loxl3, Cygb,
Gm2710, Hsp90ab1, Aplp1, Tusc2, AU022121, Gpi1, Ckb, 1700018A14Rik, Rpl39-ps1, Tma7, Gstm3, Rps6-ps4, Rpl38, Gsk3b, Gsdme, Peg3, Gm9648, Rps11, Lrrc19, Krtap3-1, Tmem89, Mbp, Foxp1, Tmsb10, Ncald,
Dync1li1, Atoh8, A430108E01RIK, Mapk8ip1, H2ax, Fkbp2, Wasf1, Gapdh, Ptges3, Bsg, Rpl17-ps10, Rps12, Pcsk9, Uqcc6, Gng3, Dnm3, Aldoa, Resp18, Gprin3, Ca2, Rtl8a, Prmt5, Cic, Fkbp4, Sf3b4,
Nelfa, Cog8, 2900092D14Rik, Sec61g, Gm4076, Rps14, Dnajb14, Garin1b, Cnbp, Sesn3, Rabggta, Asic4, Neurl2, Nwd1, Def8, Ddn, Laptm4a, Ptma, Igfbp5, Pisd, Hdc, Ddx6, Plekha6, Ly6h, Rpl13a,
LOC100044627, Ccdc13, Cox5b, Pcp4l1, Ndrg4, Scd2, Fth1, Hectd1, Kantr, Cmtm5, Rgs7bp, Hsd3b3, Dagla, 3110039C02Rik, Imp4, 5830474E16Rik, Ctrb1, Gpr162, Brsk1, LOC100505062, Rpl28, 6030403N03Rik, Cdh2, Ero1a, Rnf145,
6330415B21Rik, Rhob, 9930031P18Rik, Olig1, Ugt8a, Depp1, Actg1, AU015791, Mapk15, Grm3, Kcnb1, Krt78, 1700016D18Rik, 4931402H11Rik, Tmem158, Uba52, Fam81a, Arid3a, Adam21, Rpl35a, Dbp, Ywhaz, Ppp2r1a, Ywhab, Tmem59l,
Pak1ip1, AY036118, Xkr6, Plpp3, Tspyl5, Fabp7, Sf3a2, Atp1b2, Calr, Eid1, Fut9, Plp1, Plxnb2, Chic1, Cnp, Alkbh7, Trf, Rpl21, Sprr2a1, E430010N07Rik, Malat1, Ptms, Ago2, Dgki, Kcnq4,
AU022229, Cit, B3GNT1, Ccar2, LOC100504784, C1ql1, R3hdm2, Atp1a3, Flywch1, Cep20, Lrrc7, G730007D18Rik, Tfb2m, Tspan13, Plekhb1, 1700024P12Rik, Med16, Tuba1b, Hbb-b1, Zfp35, LOC100048884, Lrrc4b, Ap2m1, Hnrnpu, Tubb4a,
Ubb-ps, Zfp575, Rps28, Rab3gap1, 9330177L23RIK, Chst1, Arhgdia, Afg1l, 6330531I01Rik, Rpl8, Sptbn1, Sephs2, Insyn1, Jund, Gabrb2, 2900046F13Rik, Actb, Selenow, Arhgap32, Tuba1a, Paqr4, Eef1a1, Map1lc3a, Gabrb3, Dnm1,
Gm16374, Ap2s1, Zfand5, Lrrc4c, Pde10a, Rpl31-ps12, Igf2os, Eeig2, Tle5, Farp1, Cxxc5, Ankrd63, Bcl11b, Macroh2a2, Rps8, Gpr37, Adora2a, Lpcat4, Mboat2, Rpl4, Rufy3, D5Buc30e, Slc22a16, Hba-a2, Fbxo41, Basp1,
Erg28, Gpr88, 9530029O12Rik, Rps21, Gm10923, Vstm2l, Drc5, Ttc32, Sh3bgrl3, Gng11, Rgs7, Mapt

Study: GSE7762
